Organism: Homo sapiens
Source: Enrichr library LINCS L1000 Chem Pert
Set type: genes differentially expressed after treatment with a drug or compound
Resource: https://clue.io/

Up-regulated or higher (24):
- ATXN7L1 (ataxin 7 like 1)
- AK2 (adenylate kinase 2)
- CDV3 (CDV3 homolog)
- CCL19 (C-C motif chemokine ligand 19)
- OPRM1 (opioid receptor mu 1)
- CACNB1 (calcium voltage-gated channel auxiliary subunit beta 1)
- RENBP (renin binding protein)
- LOX (lysyl oxidase)
- ATG3 (autophagy related 3)
- ASPN (asporin)
- ISYNA1 (inositol-3-phosphate synthase 1)
- CPNE6 (copine 6)
- HNRNPD (heterogeneous nuclear ribonucleoprotein D)
- ZSCAN5A (zinc finger and SCAN domain containing 5A)
- ATP6V0C (ATPase H+ transporting V0 subunit c)
- ENDOU (endonuclease, poly(U) specific)
- CRISP1 (cysteine rich secretory protein 1)
- APEH (acylaminoacyl-peptide hydrolase)
- CLN5 (CLN5 lysosomal BMP synthase)
- NPR1 (natriuretic peptide receptor 1)
- GNL3L (G protein nucleolar 3 like)
- TCF3 (transcription factor 3)
- EIF2B3 (eukaryotic translation initiation factor 2B subunit gamma)
- HTR3A (5-hydroxytryptamine receptor 3A)

Down-regulated or lower (20):
- BMAL1 (basic helix-loop-helix ARNT like 1)
- TCP10L3 (t-complex 10 like 3 (pseudogene))
- BCAR3 (BCAR3 adaptor protein, NSP family member)
- ELAVL4 (ELAV like RNA binding protein 4)
- MTCL1 (microtubule crosslinking factor 1)
- KIF22 (kinesin family member 22)
- COPS8 (COP9 signalosome subunit 8)
- ATP2B2 (ATPase plasma membrane Ca2+ transporting 2)
- DNAJB5 (DnaJ heat shock protein family (Hsp40) member B5)
- EID1 (EP300 interacting inhibitor of differentiation 1)
- PAGR1 (PAXIP1 associated glutamate rich protein 1)
- WNT7A (Wnt family member 7A)
- PKLR (pyruvate kinase L/R)
- KRT31 (keratin 31)
- CALCRL (calcitonin receptor like receptor)
- HMOX1 (heme oxygenase 1)
- PDE4DIP (phosphodiesterase 4D interacting protein)
- WSB2 (WD repeat and SOCS box containing 2)
- ITCH (itchy E3 ubiquitin protein ligase)
- ZNF83 (zinc finger protein 83)

Gene list: CPC008 A375 6H-BRD-K19410523-10.0
